Organism: Homo sapiens
Source: Enrichr library Gene Perturbations from GEO
Set type: genes differentially expressed after knockdown, knockout, mutation or overexpression of the named gene
Resource: http://www.ncbi.nlm.nih.gov/geo/

Up-regulated or higher (263):
ABCA6 ABLIM3 ACOT1 ADAM12 ADAM32 ADCY10P1 ADGRF1 ADGRG2 ADGRL3 AKR1C2 AKR1C3 ALOX5AP ANGPT1 ANKRD1 ANKS1B APOBEC3B APOBEC3G APOL6 ARHGAP18 ARHGAP26 ARHGAP31 ARID5B ARRDC3 ATP8A1 BDNF
BEND6 BICC1 BNIP3L BTD C10orf90 C1GALT1 C20orf96 C3AR1 C8orf34 CABLES1 CCDC102B CCL2 CCL20 CD180 CDC42EP3 CDH11 CDH2 CEP170P1 CFH CFI CHGB CHN2 CMKLR1 COL12A1 COL6A3
CPVL CUL4B CYP1B1 DCLK1 DCN DDAH1 DMBT1 DOCK10 DPYD DSEL DUSP6 DYNLT2B EBF1 EHF EID2B EML5 EMP3 ENPP2 ERBB2 ERRFI1 ETNK2 ETV1 EVI2A EXOC6 EYA1
F2R FAM120C FAT4 FLI1 FLJ45950 FPR1 FRMD3 FUT8 GFPT2 GINS4 GKAP1 GLDC GLIPR2 GLRX GNG11 GRAMD1B GSDMC H3C1 HHIP IFI44 IFI44L IL1R1 IL6 ITGA10 KCNK2
KLHL4 KLRC3 KLRC4-KLRK1 LAMP3 LAPTM5 LIFR LINC00917 LINC02693 LINGO2 LOC100128175 LOC100130713 LOC646903 LOX LPAL2 LRIG1 LY6K MEFV MGAT4A MGP MME MMP16 MMP2 MNS1 MSL3B MT1E
MT1L MYEF2 MYLK NALCN NAV1 NEBL NECTIN3 NFIL3 NLE1 NR2F1 NRP1 PAG1 PAK3 PAPPA-AS1 PCBP3 PCDH7 PCDH9 PCOLCE2 PDE7B PDK4 PHLDA1 PLA2R1 PLAAT3 PLAAT4 PLAC8
PMP22 POLR2M PPARG PPARGC1A PPEF1 PROS1 PRR16 PRSS23 PTCHD4 PTGFR PTGS2 PTPN22 PTPRJ PTX3 PXDN RASA3 RASSF8 RECK REPS2 RERG RGL1 RGS17 RGS4 RGS5 RGS7
RHOBTB3 RIPOR2 RNU4-1 RPS6KA2 RRH RTN1 RUNX2 S100A4 S100A8 SAMD15 SCARNA10 SCCPDH SCG2 SCNN1B SCNN1G SEC14L1 SELENOP SENP8 SERPINA1 SERPINA3 SERPINE2 SERTAD4 SFMBT2 SIPA1L2 SIRPB1
SLC16A6 SLC2A3 SLCO2A1 SLIT2 SMARCA1 SMOX SNAP25 SNORA14B SNORA4 SNORA6 SNORA62 SNORA73A SNORD102 SNORD15A SNORD1C SNORD24 SNORD36B SNORD42B SNORD49A SNORD54 SNORD63 SNORD75 SNX29P2 SORBS2 SPARC
SRGN SRPX ST3GAL5 STC1 STC2 STMN3 STS SULF1 SULT1E1 TAS2R14 TAS2R40 TBL1X TEC TFAP2C TFPI TGFB2 TGM2 TLR3 TLR4 TMEM156 TNFAIP6 TNIK TOX2 TRAM2 TRHR
TRIB2 VCAN VEGFC WIPF1 WNT5A ZBTB38 ZEB1 ZEB2 ZNF141 ZNF181 ZNF300 ZNF324 ZNF75D

Down-regulated or lower (337):
A2ML1, ABCA12, ADAM21P1, ADRB2, AFAP1L2, AJUBA, ALDOC, AMPD3, ANK2, ANK3, ANKRD20A9P, ANKRD22, ANO4, ANXA8, AP1M2, AQP3, ARHGEF3, ARL15, ASNS, ATP6V0A4, AZGP1, B4GALT4, BAMBI, BDKRB1, BHLHE40,
BMP2, BTBD10, BTG2, C1orf116, C1orf21, C1orf210, C1orf54, C1orf74, CA12, CA2, CALB1, CCDC80, CCND2, CD24, CDH1, CDH3, CDKL2, CES2, CFAP20DC, CKMT1A, CLCA2, CLDN1, CLDN7, CLMN, CLTB,
CMKLR2, COBL, COBLL1, COL17A1, CREB5, CSMD3, CSTA, CTSV, CXCL16, CYP4F11, DAAM1, DAPP1, DENND2C, DGCR11, DGKA, DHRS1, DHRS3, DHRS7, DNAAF9, DSC2, DSC3, DSERG1, DSG1, DSG3, DUOX1,
EDN1, EIF4E3, ELOVL7, EPB41L4A, EPCAM, ERVMER34-1, ERVW-1, ESRP1, EXPH5, FAM25C, FAP, FAT2, FBLN1, FGD6, FGFBP1, FGFR2, FIG4, FLJ16734, FLRT2, FLRT3, FOLH1, FRK, FRMD4B, FRMD6, FST,
FXYD3, GAREM1, GCNT4, GJB5, GM2A, GNA15, GPAM, GPM6B, GPR87, GPRC5D, GRAMD2B, GRB14, GRHL3, GRIP1, GRK3, GSDME, GSTP1, HBEGF, HERC6, HIVEP2, HOMER2, HOOK1, HSPB1, IFIH1, IFNK,
IGFBP7, IGFL1, IL18, IL1A, IL1B, IL1RN, IL20RB, INHBA, INPP4B, INPP5D, IRF6, ITGB4, ITGB6, JUP, KCNJ13, KCNJ15, KIF13A, KITLG, KLF4, KLF6, KLF7, KLF8, KLK10, KLK6, KLK7,
KRT10, KRT14, KRT16P3, KRT17, KRT17P5, KRT6A, KRT6B, KRT81, L1CAM, LAD1, LAMA3, LAMB3, LAMC2, LCP1, LHFPL6, LIMA1, LINC00665, LIPG, LITAF, LOC100129940, LOC100130876, LOC100131581, LOC157740, LRATD2, LYST,
MACC1, MAP7, MAPK6, MARVELD2, MAST4, MCC, MFAP5, MFSD2A, MINDY2, MIR205HG, MISP, MMP28, MOB3B, MPZL2, MR1, MTSS1, MUC16, MYO1D, MYO1E, MYO5B, NBPF22P, NCF2, NDRG1, NDST1, NECTIN1,
NFIA, NIPAL1, NRG1, NTF4, NUAK2, OCLN, OCR1, OSBP2, P3H2, PAK6, PALMD, PATJ, PCDHB14, PDGFD, PELI1, PERP, PGM2L1, PI3, PIK3C2G, PLD5, PLK2, PLXDC2, POF1B, PRDM1, PRKCH,
PRSS12, PRXL2A, PSG4, PSTPIP2, PTAFR, PTPN13, PTPRZ1, PYGL, RAB38, RABGGTA, RAET1E, RAPGEF5, RASA4, RASEF, RASSF9, RBM11, RGS2, RHOD, RIMKLB, RND3, RNF125, RNF141, RNF144B, RNF152, RNF180,
RNF19B, RNU5A-1, ROBO1, S100A14, S100A7, SAA1, SACK1B, SAMD9, SAT1, SCD5, SCEL, SDC4, SERINC2, SERPINB13, SERPINB2, SERPINB3, SERPINB5, SFN, SGK1, SH3BGRL2, SLC16A2, SLC16A9, SLC28A3, SLC36A1, SLC3A2,
SLC44A5, SLC47A1, SLC7A11, SLC7A5, SLPI, SNAI2, SND1-IT1, SNORD7, SNRPA1, SPINT2, SPRR1A, SPRR1B, SPRR2A, SPRR2D, SPRR3, SRGAP3, SRPX2, ST14, STAG3L4, STYK1, SVEP1, SYT14, TAB3, TACSTD2, TAGLN,
TANC2, TC2N, TCF7L1, TCN1, TGM1, THRB, THSD1, TIMP3, TLL1, TMC7, TMEM117, TMEM14EP, TMEM154, TNFAIP3, TNFSF15, TP53I3, TP63, TPRG1, TRAF3IP3, TRIM29, TRIML2, TSPAN1, TSPAN13, TSTD1, TTC39B,
VGLL3, VSNL1, WFDC2, XDH, ZBED2, ZBTB20, ZNF165, ZNF204P, ZNF417, ZNF420, ZNF487, ZNF750

Set: ERBB2 OE human GSE43730 sample 358
Study: GSE43730
